Set: asthma DOID-2841 human GSE16032 sample 729
Species: Homo sapiens
Database: Enrichr library Disease Perturbations from GEO
Study: GSE16032
Set type: genes differentially expressed in disease samples or models against controls
Resource: http://www.ncbi.nlm.nih.gov/geo/

Up-regulated or higher (297):
TOMM7, GTF2B, CAMLG, RPL14, VPS51, EIF3D, COMMD6, NOP53, RHOH, SETP4, NLRC5, RPS7, SLC25A3, NACA, TAPBP, QARS, RPLP0P6, IL32, RNF139, BTG2, PSME1, NCBP2AS2, BACC1, PFDN5, TGFBR3,
PPTC7, FAU, FOXP1, PABPC1, RPS2, DDX47, RPL8, ZFAND2A, DNAJB1, CLEC2B, RPS21, TRBC1, CD3E, IL2RG, RPL36, ITGAL, EDF1, MTCH1, PCBP1, GOLGA7, RPL19, SELENOW, SRRM1, KLRB1, H3-3B,
NDUFS5, GPR18, TRAC, TRDV3, CALM1, FXYD5, CD44, EVL, SF1, CD160, FGFBP2, RPS25, MRPL54, UCP2, CTSW, NAE1, CDC25B, HLA-DPA1, PFN1, IRF1, LTB, P2RY8, EIF3F, RSRC2, GZMA,
EEF1D, DKFZP586I1420, UBA52, G0S2, RPS12, HLA-DRB1, ABLIM1, COX4I1, HLA-DMA, NXT1, RPS29, SPNS1, RPL13, SGK1, OCIAD2, CFL1, GLYR1, CD74, RPL27, CD3D, DUSP2, RPL35A, CHCHD2, C12orf57, RPS14P3,
MIF, IRF2BP2, C19orf53, MOAP1, RPL18, UQCRFS1, MAL, POLR2J, SELENOK, RACK1, RPS8, YPEL5, YTHDF2, RTRAF, RCAN3, HMGN1, RPSA, EIF3E, CUTA, TIPARP, LOC100505937, EIF4H, ZNF394, TCF7, TPT1,
ZAP70, ISCU, TMA7, NKG7, CD7, PIM3, RPS20, HMGN2, ANP32B, SSR2, CRIP1, EEF1B2, RPL36AL, YBX1, CCDC59, BCL11B, CDC42SE2, RPL29, EIF4B, SPOCK2, CD37, RPS26, IER2, RPL11, CCNI,
SRSF7, RASGRP1, BCAS2, EEF2, CD52, ZBTB21, CWC15, CCNL1, ATP5MG, RUNX3, NELL2, LSP1, GCH1, EIF3K, GZMH, GADD45B, PTMA, CD8A, FBXO33, KDM3A, RPL32, EEF1G, MAPK6, KLRK1, LOC100507625,
RPS3, ABHD17A, CYFIP2, SF3B5, RASSF5, RPL23, EIF1, RPL36A, KLHDC2, ITM2A, TARP, IER5, SLC25A6, HLA-DRA, DDX24, RPL3, RPLP2, CSRNP1, PRKCH, RPL10, SRSF5, RPL30, RPL9, RPL31, KANSL2,
HLA-B, CORO1A, UXT, SATB1, CCL5, EIF3G, TOMM20, SNRPD2, HIGD2A, CDKN1B, PEBP1, TLE5, CD48, LGALS2, SNHG1, RPL24, SBDS, TERF2IP, PKD1P1, RPL35, CIRBP, CST7, SNHG6, GLRX5, NFKBIA,
HINT1, EIF5A, NOSIP, RPL17, MXI1, LITAF, NSA2, LEF1, RPS4Y1, LOC100287628, RPL34, TBC1D10C, ASNSD1, SNHG8, PLAAT4, EIF3H, ZNF331, RPL22, ICAM3, HLA-DQA1, NPM1, DDX39A, RPL15, NR4A2, CDR2,
CS, EIF3L, SNHG16, SOD1, FBL, HCST, IL2RB, PFDN2, GNLY, ISCA1, HLA-DRB5, DNAJA1, HLA-A, HLA-DRB4, WHAMM, LDHB, SUN2, RPL5, SLC25A36, OSER1, JUNB, GPSM3, GZMK, RPL4, HSP90AB1,
SLC71A1, CBX4, SNURF, RPS4X, CD83, GTF3A, BHLHE40, RPL12, RPL10A, HSPA8, RPL7A, JUND, DNTTIP2, ARL4C, JOSD1, FAM117A, NFKBIZ, PHB2, PSMG2, HSP90AA1, MZT2A, LCK

Down-regulated or lower (303):
IFNGR1, TYROBP, VCL, FCGR3A, LYPLA1, S100A8, SLA, TMBIM4, RAP1B, IFI27, CARD16, FGR, MT-CO1, NRGN, UPP1, ANXA2, AREG, GAPDH, THBS1, FTH1P5, LAPTM5, FOS, ARPC3, ARPC5, PSAP,
RGS18, NAMPT, GLRX, EVI2B, H2BC5, S100A4, HCK, ZBTB16, LAP3, ISG20, LGALS3, AKAP19, MYL9, TMT1A, SMIM3, BTG1, ALOX5AP, UBC, IGKV4-1, FOLR3, CD163, TIMP1, TNFSF10, IGK, SNX10,
IFI16, WASHC4, ITK, AQP9, APOBEC3A, MT-ND3, CASP1, MPEG1, CXCL8, H3P6, CD53, CSTA, IGHV3-23, CAVIN2, RPS27, TREM1, HERPUD1, BCL2L11, CCR2, PRDX1, RNASE6, BANK1, IRF8, CTSS, IFI44L,
P2RX5, IGHG4, ATP6V0D1, PTGS1, DDIT4, GNG5, S100A9, H2BC12L, PLBD1, PF4, TNFSF8, RESF1, TAX1BP3, H2AC19, LOC652493, BEX3, TRBV27, PRDX6, IGL, VSIG4, NCF1C, IL7R, HMGB2, JCHAIN, CD63,
HBG2, MNDA, ATP6V1B2, ALDH2, MT-CO2, CA2, FCER1G, THEMIS2, CD93, PSMB3, TRIM22, NCK2, C1orf162, MT-ATP6, ETFA, LIMS1, GPX1, SPARC, AIDA, FCN1, CRYBG1, CEBPB, SESN1, MX2, RAB8A,
IFNGR2, TMEM123, GIMAP4, TUBB1, FPR1, MCEMP1, TMEM140, SAT1, TLR8, NAGK, SERPINA1, CREG1, NT5C3A, VNN2, MAP2K1, CCND3, LYN, MT-ND4, MGAT5, CYP1B1, DYNLL1, RASSF2, MMD, IFITM3, IFI30,
VIM, ITGA2B, NCOA4, MX1, IFITM2, ACTR3, NBPF14, BCL2A1, FCGR1BP, PGRMC1, PPBP, CLIC1, LY96, RPL41, LINC00926, CEBPD, MPP1, FGL2, PGAM1, MS4A6A, GCA, MT-ND2, IFI44, TUBA4A, PLAC8,
H2AC6, IGKC, SLC7A7, SDCBP, IER3, SELL, LBR, TXNIP, YBX3, IGHG2, ETS1, RHOA, IGLV1-36, PPT1, TCL1A, TLR2, LYZ, EGR1, GSTO1, KCTD12, TREML1, NCF2, SNX3, MS4A1, ARPC1B,
POU2AF1, S100A12, DYNLT1, CD69, IL1R2, TSPAN13, HBB, CD55, DUSP1, EVI2A, RBP7, H3C10, IRS2, SARAF, ARL6IP5, PSMA6, CLEC1B, BLOC1S5, LGALS1, MYL6, MAP3K7CL, ELF1, RNF11, NPTN, SPCS2P4,
CTSA, PRKAR2B, TLE1, TMBIM6, CXCR4, HBA1, OST4, SAMSN1, PLP2, FTH1, CTSB, SRP9, CLEC7A, CIAO2A, ACRBP, VCAN, GLUL, F13A1, CALM2, RAB10, GNG11, SH3BGRL, RPL39, RILPL2, C3AR1,
ACTG1, MT2A, RBX1, HSBP1, MFSD1, SQOR, IGLV2-11, ATP6V0E1, CD14, PDLIM1, NEAT1, DCAF6, RUFY1, CD302, ACTB, CYAT1, H2BC12, TSC22D3, MYL12A, CHST15, SRGN, UQCRH, B2M, RAB31, LUZP6,
ACSL1, BASP1, MRPL3, ZFP36L2, C5AR1, MAFB, TMSB4X, MYD88, ISG15, FKBP5, PDCD10, CLU, TALDO1, ADM, SNX9, ASAH1, IGKV1OR2-108, CLEC4E, IGLL3P, SMAP2, TAGLN2, GRN, FTL, H2BC21, OAZ1,
LTA4H, CAP1, SERPINB1
